Gene list: BRD-K43389698_BMS-387032_MCF7_3_h_3.33_um
Species: Homo sapiens
Database: Harmonizome dataset LINCS L1000 CMAP Signatures of Differentially Expressed Genes for Small Molecules
Set type: small molecule perturbation
Association: gene-small molecule associations by differential expression of gene following small molecule perturbation
Measurement: gene expression by L1000 assay

Increased expression (73):
1060P11.3 ABCC3 ACO1 ADGRF5 ALDH1A3 AMPD3 AQP1 ARG1 BIN1 BSG C7 COL1A2 COL3A1 COL6A3 CSRP2 CXCL5 DKK3 EIF5A EPCAM F3 FAM171A1 FEZ2 FGFR1 FKBP1A FOXF1
G0S2 GNB5 GOLM1 GPM6A GSTP1 HGF HS3ST1 IFITM1 IGFBP2 IGFBP5 IGFBP7 IGKC LHFPL6 LTB MAP1B MT1E MT1F MT1G MT1M MXRA7 NMU OLFM4 PAN2 PCCA PDIA4
PFKM PLA2G2A PLPP2 PLS3 PRDX2 PSPH RAMP1 RARRES2 SEL1L3 SEMA3A SERPINB7 SH3YL1 SLC4A1 SMARCA1 SORD SRPX STEAP1 TNNC1 TPM2 TRIM22 TSPAN8 UCHL1 UGP2

Decreased expression (117):
- RPP38 (ribonuclease P/MRP subunit p38)
- IER2 (immediate early response 2)
- SCGB2A2 (secretoglobin family 2A member 2)
- TOB1 (transducer of ERBB2, 1)
- SCAF8 (SR-related CTD associated factor 8)
- CLU (clusterin)
- CX3CR1 (C-X3-C motif chemokine receptor 1)
- KRT23 (keratin 23)
- ACVR1B (activin A receptor type 1B)
- SOX4 (SRY-box transcription factor 4)
- SUV39H1 (SUV39H1 histone lysine methyltransferase)
- TSC22D2 (TSC22 domain family member 2)
- BEX4 (brain expressed X-linked 4)
- SIRT1 (sirtuin 1)
- TFAP2C (transcription factor AP-2 gamma)
- TES (testin LIM domain protein)
- GATA2 (GATA binding protein 2)
- WEE1 (WEE1 G2 checkpoint kinase)
- GPRC5A (G protein-coupled receptor class C group 5 member A)
- APPBP2 (amyloid beta precursor protein binding protein 2)
- GEMIN4 (gem nuclear organelle associated protein 4)
- ATP1B1 (ATPase Na+/K+ transporting subunit beta 1)
- DUSP5 (dual specificity phosphatase 5)
- NFIL3 (nuclear factor, interleukin 3 regulated)
- CEBPA (CCAAT enhancer binding protein alpha)
- MCL1 (MCL1 apoptosis regulator, BCL2 family member)
- FZD7 (frizzled class receptor 7)
- DUSP4 (dual specificity phosphatase 4)
- JUND (JunD proto-oncogene, AP-1 transcription factor subunit)
- ESR1 (estrogen receptor 1)
- CDC25A (cell division cycle 25A)
- ZNF217 (zinc finger protein 217)
- TRIB3 (tribbles pseudokinase 3)
- SMAD7 (SMAD family member 7)
- TSKU (tsukushi, small leucine rich proteoglycan)
- NRIP1 (nuclear receptor interacting protein 1)
- LYPD3 (LY6/PLAUR domain containing 3)
- CELSR2 (cadherin EGF LAG seven-pass G-type receptor 2)
- DYRK1A (dual specificity tyrosine phosphorylation regulated kinase 1A)
- KRT19 (keratin 19)
- AURKA (aurora kinase A)
- ARID4B (AT-rich interaction domain 4B)
- NCK1 (NCK adaptor protein 1)
- GADD45B (growth arrest and DNA damage inducible beta)
- DDX28 (DEAD-box helicase 28)
- IER3 (immediate early response 3)
- CDKN1B (cyclin dependent kinase inhibitor 1B)
- EGR2 (early growth response 2)
- KRT14 (keratin 14)
- TASOR2 (transcription activation suppressor family member 2)
- CEBPB (CCAAT enhancer binding protein beta)
- IRX5 (iroquois homeobox 5)
- ZCCHC2 (zinc finger CCHC-type containing 2)
- RBM15 (RNA binding motif protein 15)
- DKK1 (dickkopf Wnt signaling pathway inhibitor 1)
- JUNB (JunB proto-oncogene, AP-1 transcription factor subunit)
- ADO (2-aminoethanethiol dioxygenase)
- TCF7L2 (transcription factor 7 like 2)
- CDKN2AIP (CDKN2A interacting protein)
- PPP1R3C (protein phosphatase 1 regulatory subunit 3C)
- DYRK2 (dual specificity tyrosine phosphorylation regulated kinase 2)
- DDIT4 (DNA damage inducible transcript 4)
- ELF4 (E74 like ETS transcription factor 4)
- CITED2 (Cbp/p300 interacting transactivator with ED-rich tail 2)
- GSPT2 (G1 to S phase transition 2)
- NCOA2 (nuclear receptor coactivator 2)
- CDK17 (cyclin dependent kinase 17)
- NEDD9 (neural precursor cell expressed, developmentally down-regulated 9)
- EIF5 (eukaryotic translation initiation factor 5)
- ADGRG2 (adhesion G protein-coupled receptor G2)
- ZFP36 (ZFP36 zinc finger CCCH-type)
- KDM5B (lysine demethylase 5B)
- GABPB1 (GA binding protein transcription factor subunit beta 1)
- BAMBI (BMP and activin membrane bound inhibitor)
- DNAJC12 (DnaJ heat shock protein family (Hsp40) member C12)
- MYC (MYC proto-oncogene, bHLH transcription factor)
- NET1 (neuroepithelial cell transforming 1)
- KIF2A (kinesin family member 2A)
- MAFF (MAF bZIP transcription factor F)
- NUP62 (nucleoporin 62)
- RAP2B (RAP2B, member of RAS oncogene family)
- TIPARP (TCDD inducible poly(ADP-ribose) polymerase)
- CDCA4 (cell division cycle associated 4)
- IER5 (immediate early response 5)
- RLF (RLF zinc finger)
- PIK3R1 (phosphoinositide-3-kinase regulatory subunit 1)
- ZFP36L2 (ZFP36 like 2 zinc finger CCCH-type)
- SLC38A2 (solute carrier family 38 member 2)
- TGFBR3 (transforming growth factor beta receptor 3)
- PTGER4 (prostaglandin E receptor 4)
- VAV3 (vav guanine nucleotide exchange factor 3)
- PLK2 (polo like kinase 2)
- RYBP (RING1 and YY1 binding protein)
- GATA3 (GATA binding protein 3)
- CCNE2 (cyclin E2)
- DNAJB1 (DnaJ heat shock protein family (Hsp40) member B1)
- FBXL14 (F-box and leucine rich repeat protein 14)
- NFKBIA (NFKB inhibitor alpha)
- RRS1 (regulator of ribosome synthesis 1)
- SPEN (spen family transcriptional repressor)
- SESN1 (sestrin 1)
- IRS2 (insulin receptor substrate 2)
- MARCKS (myristoylated alanine rich protein kinase C substrate)
- GTF2B (general transcription factor IIB)
- USP1 (ubiquitin specific peptidase 1)
- DUSP1 (dual specificity phosphatase 1)
- ATF3 (activating transcription factor 3)
- SGK1 (serum/glucocorticoid regulated kinase 1)
- JADE2 (jade family PHD finger 2)
- CCNF (cyclin F)
- PPM1D (protein phosphatase, Mg2+/Mn2+ dependent 1D)
- TFAP2A (transcription factor AP-2 alpha)
- FLRT3 (fibronectin leucine rich transmembrane protein 3)
- AHR (aryl hydrocarbon receptor)
- STC2 (stanniocalcin 2)
- RHOB (ras homolog family member B)
- TUFT1 (tuftelin 1)
